GSE226249 0 V 1 PIRFENIDONE HUMAN
Homo sapiens, Enrichr library RummaGEO DrugPerturbations 2025

Study: GSE226249
Set type: genes differentially expressed after treatment with a drug or compound
Resource: https://rummageo.com/

Up-regulated or higher (1207):
TRAP1, YWHAH, EIF3B, BRCA2, RPS26, TPM1, THOP1, GALNT10, RPL39L, POLR3G, B3GNT2, HMGN2, HYI, HSP90AA1, TRIM59, MCM3, PSMD14, DIO2, HNRNPH1, CCNF, TK1, CSE1L, STIL, KIFBP, EVI2A,
KIF24, MCMBP, SULF1, CHAF1A, ALCAM, PFKP, IPO5, PLIN4, RAD54B, LMNB2, GINS4, TRIM6-TRIM34, G2E3, CALM2, SPHK1, MCM10, DONSON, APOBEC3B, HDGF, GJD3, MYEF2, VEGFC, FIRRM, NEK2, DHDDS,
POLD3, ASPH, ATL2, MRPL13, NONO, AIMP2, TTL, SFPQ, MEAK7, KIF22, USP14, TGFBI, SFXN1, LIMA1, NUSAP1, MAPK1, SHC4, SHCBP1, RAD51, FKBP4, THRAP3, PKN2, POLK, KPNA3, URB2,
HSPE1, BRIP1, WDHD1, ELOC, RAB8A, CHAF1B, PAFAH1B2, WAPL, NPR2, TTC4, NOLC1, SOCS2, PLAUR, HSPD1, UTY, NCAPD3, EIF4E, PNO1, DDX56, XYLT1, SSR1, ATP11C, SRMS, RABGGTB, EPHB1,
POLE2, CHEK1, EIF2B3, P4HA3, PPIF, PDHA1, KRT7, CDC25A, EIF4H, TMED5, IQGAP1, UBE2N, CMSS1, NMNAT2, ITGA6, IMPA1, FANCG, NOP16, SNRPD2, AGPAT5, GDI1, CKAP2L, STK39, ARF4, SRXN1,
POLR1E, MTMR6, KIF18A, EIF2S1, SLC25A24, POLA1, ERLN, CENPK, SYNCRIP, SERPINB8, ECT2, CEP85, C3orf52, GSTCD, PPP1CC, SURF4, SLC25A15, MBNL1, HNRNPM, TMEM87A, COL11A1, COX17, OGFOD1, CDK1, BMS1,
PSRC1, MELK, RFLNB, TMEM200A, DESI2, BLM, PRELID1, PUM3, MYO19, ESYT1, POC1A, BTN2A1, PARP2, CDKN2D, SELENOT, ADPGK, VPS72, RAN, PITPNC1, GPAM, DDIT4L, HAUS2, LYAR, SLC20A1, EXOSC2,
CEP97, MCAM, ZNF93, LRRC8C, NOP58, SAE1, NIPA1, NECAP1, TRMU, EEF1E1, ENO1, SMC4, RUVBL1, NEU3, EMP3, DDX23, HMGB1, TRA2B, PRC1, LRP8, NUP85, PGK1, ARHGEF28, CDC27, MRPL15,
HNRNPA1, SLC25A21, GMFB, SCLT1, DSN1, HIGD1A, CAPZA1, NETO2, ACP2, EML4, RNF4, LYPLA1, ETS1, IBTK, SMARCA4, LMNB1, PRR11, LNPK, BIRC5, ZFP91, ATRIP, ARPC5L, UBAP2, CUL4A, ARHGAP18,
SRP54, ERGIC1, PRPF3, RPGRIP1L, ARPC5, FIGNL1, TRMT6, ZGRF1, CLSPN, GPATCH4, MYDGF, ANLN, RAD21, NDC80, BUB3, KIF5B, MTCH2, PDAP1, NUP62, RFC4, VARS1, IL11, CHST3, UTP4, NMT2,
SERPINE2, HAUS8, COX20, EIF3C, NUDCD1, PSMD2, NEDD1, KIF2C, GGH, HNRNPL, FAM111A, PRPS2, SSR3, PTGES3, PDIA6, TXNDC17, CDCA4, ITPRID2, EZR, INHBA, NME1, CKAP5, CENPA, B4GALT1, WDR77,
POLA2, DDX11, CBX1, ELL2, CDCA8, EZH2, ARPC2, TFPI2, ESCO2, COA4, ENTPD5, NRP1, RANBP1, EMC9, SFRP1, SLC16A1, THSD1, PPP2R1B, NUP205, MRTO4, TFRC, BUB1B, TOMM40, HELLS, ERCC6L,
MSH2, NPC1, TUBA1C, MRPS7, TENT5A, DDX3Y, SMC1A, ATL3, GPD2, COTL1, KCMF1, PIMREG, UBE3C, MTBP, SCFD2, PARPBP, IQGAP3, DCLRE1B, UBE2T, PSMC3IP, CDCP1, GNAI3, ATP5F1B, TCERG1, DBF4B,
RRM2, PKM, PTP4A1, TMPO, CALM1, KPNA2, IKBIP, MARCHF3, DLAT, MAD2L1, USP9Y, ANGPTL4, CTNNAL1, PLK4, U2SURP, NDC1, MFN2, PSMD11, IPO9, SRSF2, CLTC, WDR43, CDC20, PABIR2, TAF13,
RFC3, DEPDC1B, STT3B, UGGT2, PPP1R14B, CKS1B, MGME1, KIF23, HNRNPA3, POLR1B, ADSL, XTBD1, CCN2, VASP, PPIP5K2, PTPRF, DIAPH3, GAS2L3, TECTB, CCNB1, ETV5, DYNLL1, NT5E, BRCA1, SLC16A3,
RAB33B, PYDC1, PDCD1LG2, E2F7, DSCC1, CMC2, GABBR2, CDKN3, PFN1, MMP16, ID4, CENPF, SLTM, NUDC, OXSR1, SNRNP25, KLF10, PPT1, GTPBP4, HERC4, RAI1, SCML1, GTSE1, NUP160, PEG10,
DDX47, RFC5, NUP188, MCM6, CCND1, TOMM34, EVA1A, HYOU1, SACK1D, HASPIN, SACK1G, ACTG1, KPNA4, ACTR2, TNPO1, FAM111B, SRSF1, SERBP1, NAA15, SLBP, ZNF367, APOLD1, CALU, PM20D1, SLC25A30,
ABHD12, CENPH, CENPE, ZWILCH, ACTR3, PDIA4, PRDX4, GFM2, UBE2S, CKAP4, TMTC3, PLOD2, LBR, PTBP3, SLC71A2, CDK2, SLC17A9, GALE, SNRPF, LDHB, HYLS1, PRPF4, MACIR, BCL2L12, NASP,
NCAPD2, DNAJC9, EMC7, SLC25A5, FASTKD2, ARSK, CCDC86, IPO11, POLH, CEP152, JPT1, TUBB4B, FUBP1, TRAIP, SPC25, HNRNPD, RFWD3, PTPRJ, MMP3, DUSP12, PTPRN, NUP50, ASF1B, WEE1, ODF2,
MCM8, GINS3, NLGN4Y, BCCIP, UBA2, FAM3C, SUZ12, CPT1A, NEGR1, FKBP5, LIN9, GMNN, NAA25, HNRNPAB, PICALM, MIS18BP1, EXOSC9, HMGA2, TMED2, RBBP8, SOX11, B4GALT4, UBE2G2, CALM3, WDR62,
CCT2, CCNH, NUP107, KNSTRN, NSF, TPX2, CDCA5, IL13RA2, EME1, AURKB, BZW1, TCF19, TIMM23, POLR3K, SPRY4, H2AZ2, DTYMK, TACC3, C4orf46, C1QBP, RCC2, NAP1L4, SERPINE1, TMX2, FBXO5,
CCT5, TBX18, KNTC1, STIP1, DOCK2, DEK, PTTG1, IMMT, ARHGAP11A, NUP153, P3H2, CBFB, ACADVL, SMTN, HSPA9, TNPO3, SEH1L, NCAPH, SEMA3C, PCLAF, RCOR1, ABHD2, SPDL1, C12orf75, LIN54,
XPO1, TNFRSF10D, HACD2, TUBB, ADAM12, PSMD1, OXCT1, CRLF1, TPM3, GINS1, UBE2M, RDX, ITPRIP, IGFBP3, ASPM, RB1, SKA2, NCAPG2, KHDRBS1, MMS22L, VBP1, DDIAS, LRRC59, PBK, ARHGAP29,
TROAP, CLIC1, NCEH1, ANP32E, CCT3, KPNB1, REXO5, TUBB6, CD44, FUS, COPS3, SRSF3, CLDN12, LDHD, MRI1, SSRP1, CAP1, CEP41, PA2G4, SYNGAP1, SEMA3A, PPP1R12A, ID1, UHMK1, NOL11,
NOP14, MCM7, PCDH10, AP2S1, RCAN1, CCDC88A, ANKRD52, PSMA6, SSTR1, AGPS, CTPS1, C5orf34, PGM2, KIRREL3, STMN1, NIP7, PI4K2B, ALYREF, RASGRF2, RPS4Y1, BRIX1, UAP1, ADAMTS6, CDC6, RRP7A,
RNASEH2A, HAT1, MORF4L2, CENPW, MAPRE1, ERI2, TIPE1, AK4, YBX1, INCENP, SPRY2, APAF1, MICA, NUP93, EPB41L3, TFDP1, ATP5MC3, HIF1A, TPM2, RAD51AP1, LRP12, GTF2A2, PPME1, HNRNPA1L3, VDAC1,
SSR2, BMAL2, PSMD12, WDR76, TOP1, PDE12, C18orf54, KCNJ8, CIP2A, PCDHB11, ARRDC4, ATP6V1D, INSYN2B, ESPL1, DNMT1, CDC25C, PGAM5, C2orf69, CIAPIN1, DHX15, GLRX3, WWC2, ATP13A3, NLGN4X, NSUN2,
DRAP1, GINS2, MPHOSPH9, TFB1M, CCDC138, RAD18, SERPINB2, TSLIG3A, IPO7, PARP1, CCT6A, LSM5, TOR4A, MCM4, DNER, LSM4, HDIP1, SKA3, MT2A, CDK2AP1, FABP5, GATA2, RBM12, HSP90AB1, PLCB1,
IPO4, PLAU, H3-7, ALG8, TIMELESS, RACGAP1, BTG3, COASY, PUS7, RNF145, RBMX, PAICS, SGO2, LRR1, CCSAP, ITGB1, PCSK7, ANP32A, KCTD9, KNL1, CAPRIN1, AGO2, HPRT1, SETD3, CANX,
PSMC3, CORO1C, CENPU, PRDX1, MTHFD1, ATAD5, MLLT11, WSB2, PGM3, SPC24, SEMA7A, NEIL3, POTEF, STBD1, CDCA3, KIF14, CEP78, TTK, WBP11, DARS2, FANCB, FST, SH3RF1, GYS1, BIRC2,
ENO2, E2F1, KIF15, SRSF9, KATNAL1, DHFR, KIAA0586, NUP43, MYBL1, RGMB, DKC1, ATP1B3, AURKA, NCBP1, SRFBP1, PDLIM5, HMMR, VTA1, FOSL1, SKA1, EIF4A1, FANCA, NTNG2, RRS1, CDC7,
ERLIN1, FOXM1, CACYBP, RMI1, CENPQ, CENPL, CDCA7, ANXA5, SNRPC, NOP56, EXOC5, PDPK1, POLE3, HNRNPA2B1, DDX46, ENDOD1, NOG, KIF18B, GPAT2, HAS2, TDP1, HNRNPH3, NPTN, SBNO1, FKBP14,
HMGB2, KLF6, SLAIN2, PCNA, CENPP, PPY, ETV1, MYL12A, TIMM17A, EIF3I, TIPIN, STEAP1B, CDK5RAP2, CLTB, MANF, GNPDA1, MLH1, MRPL12, PLP2, CNOT9, BRI3BP, NUP155, TOR1B, RAD54L, VDAC3,
USP13, PKMYT1, PPM1G, MT1E, SLIRP, MRPL37, XPO5, MRPL24, CHSY1, CALR, EXO1, AK1, OGFRL1, SNRPB, CKS2, ACTN4, CCND3, SLC4A8, DHX9, SLC25A13, FARSB, P4HA1, MSN, TMSB10, DEPDC1,
CCDC15, NIPAL3, LDHA, RAP1GDS1, RFC2, TMEM106A, PFAS, RTCA, NCAPG, ARL6IP1, NKX3-1, HSPA8, STAMBPL1, DDX39A, CDCA7L, DBF4, GAPDH, DCBLD2, CCDC152, UBE2K, RTTN, ILF2, PTPDC1, KIF20A, POLR1A,
BICD2, TSPAN13, BARD1, PNN, SRSF7, CCP110, RECQL, BCLAF1, RPA3, UHRF1, FAM20B, SLC16A2, OGDH, ATAD2, GALNT6, FSTL3, HSPA13, SMAD6, BPNT2, TP53RK, CPAP, EBNA1BP2, ANXA1, WRAP53, ICMT,
NUP58, LOX, CAV2, CCDC77, DROSHA, EIF1AX, MFSD1, BEX2, SERPINA2, ORC6, RPP30, COQ2, SLC35G2, PITRM1, TIMM10, JPT2, LMAN1, NCS1, HAUS6, KIF4A, EXOSC8, IDH3A, FBXO45, FKBP1A, DIAPH1,
TCP1, PPP2R2A, ATP1B1, BUB1, GNPNAT1, HNRNPR, FGF5, ITGA4, GSPT1, PTPN11, TRAPPC4, CCNB2, TRA2A, SASS6, CDC37, HSPH1, XRCC3, IL7R, GTF3C6, NECTIN3, ORMDL2, RAP1B, CDH6, VKORC1L1, DTL,
MTFR2, TICRR, CDH2, RPS6KA6, TRABD2A, ANAPC1, PTP4A2, SLC6A17, LAMC2, LRIG1, CDCA2, NTM, NUF2, HMGB3, ELOA, FAM167A, KIF20B, MSTO1, CMPK1, RAI14, SUV39H1, SNRPA1, KLF5, FANCD2, UHRF2,
GRPEL1, TMEM132B, HRNR, YWHAG, PHLPP2, CYCS, TOP2A, FAM216A, ARPC1A, PDE10A, OTUD6B, CCDC18, CCT8, GREM2, TARDBP, HSP90B1, FANCM, UCP2, BAZ1A, HJURP, AHCTF1, MRM2, KCTD5, GFPT1, PTMA,
TSC22D2, CXCL5, GPN3, MRPL17, HEATR3, BORA, LPXN, RBL1, TUBB3, PRPS1L1, PRDX3, AXL, KDM5D, POLR2D, TNFRSF12A, CENPN, RRP1B, WNT5B, GNB4, RGS4, USP1, MDC1, HACD1, NUP35, SUPT16H,
SNU13, ADAMTS1, CREB3L2, ID3, DNAJC5, ZFY, PCMT1, MYBL2, VOPP1, YWHAE, FAF1, TM4SF1, GRIK5, ID2, MCM5, TUBG1, ERI1, GRWD1, MAP2K1, MARCHF4, SGO1, VMA21, MRPL3, DFFA, ERLIN2,
CS, ARHGAP19, GAPVD1, RRN3, CBX5, SSX2IP, E2F3, CNTROB, PLK1, FGF13, U2AF1, CLEC14A, ENC1, MAPK1IP1L, ZNF714, LOXL3, ZNF207, EIF3J, SPIN4, KIFC1, TSR1, UBR7, SRPRB, DLGAP5, ELOVL1,
ANXA2, RPN2, TOPBP1, ZW10, SMAP2, ASCC3, ELAVL1, NSD2, SLC29A1, KIF11, ENAH, MIS18A, IMP4, PPP2CA, COQ3, SPAG5, XRCC5, MT1X, TMEM106C, RRM1, ZWINT, SUV39H2, CLN6, EXOSC10, PHLDB2,
PRMT5, BDNF, H2AZ1, PSMG1, UBE2C, ABCE1, NEMP1, NLN, CENPT, CFL2, BCAR3, MZT1, AK2, PDIA3, PSMB2, CENPI, NUCKS1, HSPA12A, POLR1G, DDX18, EMC1, NEK7, PSMC5, ADIRF, TRNP1,
NUP98, PHB1, NUDT15, DKK1, GLIPR1, ARPC4-TTLL3, SPRYD3, CCNA2, SPRYD7, G3BP1, NAT10, CKAP2, VRK1, ARPP19, WWC1, NRIP3, CEMIP2, EIF5A2, PRKAR2A, UCHL5, MKI67, CENPO, CHAC2, FEN1, TYMS,
NTMT1, MYPN, GNL2, CHI3L1, EIF5AL1, TEX10, TPMT, RPN1, ATXN10, CCT7, MASTL, ARF6, NRAS, CHD1L, FANCI, NAPG, HNRNPK, FAM107B, STARD8, PGAM4, POLE, TPI1, SNAPC1, ATP5MC1, RNGTT,
TUBB2A, SRPK1, PTGS1, GPRC5A, AKIRIN1, SEC61G, MYCBP, TMED7, TBC1D1, XRCC6, CDK15, DUSP14, DCK, UBQLN1, MRPL51, PPIA, MRPL35, MTPN, CEP128, PSME3, PRIM1, GEN1, PLEKHB2, CCT4, TRIP13,
SEC23B, TUBA1B, TIMM21, CEP55, ITGA5, GCNT1, NIF3L1

Down-regulated or lower (1373):
PLEKHF1, ATXN7L1, CYP51A1, SNED1, BEND6, NXPE3, ZFP2, PLEKHO2, MFAP4, ORAI3, ACD, AKNA, PDE4DIP, BACH2, NBR1, SECTM1, SHISAL1, MTMR11, APBB3, RPL9, GDF5, RMND5A, FAM171B, DNAAF9, COL6A1,
CROT, SCD, BNIP3L, TCEA3, LPIN1, ZNF84, MAP2K6, SAT2, EGR1, MIPEP, EFHC1, ZBTB38, CYB5D2, TRIM44, TMEM217, GRIK4, SOCS5, ZNF266, ZNF836, CFLAR, ARMCX3, PPM1L, CD83, HDAC5, TNFRSF1B,
GDE1, CRTAC1, DNPEP, PDE5A, FOSL2, MMP11, BTN3A2, COLEC11, ZNF521, IQCK, PSD3, PRMT2, TPCN1, MYH11, CRTAP, SPATA18, ADHFE1, ITM2C, ZFYVE1, NPC1L1, PLEKHA5, FMNL3, LZTFL1, ARL6IP5, MEX3B,
HACD4, DTX3, RCAN2, PPL, NEK11, POLR1D, CCDC102B, GNG7, SETBP1, COL5A3, LURAP1L, SP100, PGM5, XAF1, STAT6, NLRP1, TSC22D3, ALDH6A1, EXT1, STAT5A, NID1, CCPG1, ABCC5, GPX3, MAN1A1,
TOGARAM1, TMEM117, CALCOCO1, WLS, GPR161, BDKRB2, SQLE, FIBIN, SASH1, TRIM38, F2RL2, IL6ST, SMIM14, ARHGAP42, USP49, ACVR1, EXOC4, TNFRSF21, SULF2, PABPC5, IL15RA, ADGRA2, VAMP1, PRDM6, ZFP90,
MCCC1, ARHGEF6, SPATA6, USP44, CCL11, SQOR, PDGFRA, ZNF367, RPL10A, DENND2D, S1PR2, DCN, VSTM4, PLA2G6, PLCD4, ADH5, VASH1, SEMA3B, MAPK10, LRRC2, SPIDR, PODN, PRSS12, CLU, TMEM80,
ZNF33A, BBS9, DAB2IP, BAZ2B, PRRT1, RHOJ, YPEL2, FOXO4, DOCK1, TGFB3, B2M, ZNF740, CAMK2N1, PIEZO2, WASHC2C, TREM2, ZNF248, ZNF385A, SNX9, ATG14, PRRG1, COL4A6, BEX4, GPNMB, NFATC4,
C2orf68, EBF4, ADAMTS8, SCGB1D1, LRRK1, ELOF1, SLC6A6, NUDT7, RPS6KA3, OGT, SERPINA3, IGSF10, PDGFD, BRWD1, RNASEL, CFH, MMP2, PARP6, KANSL1, ZNF558, KLF4, MAF, SEC31B, DAAM2, EPB41L1,
DNAJB2, CTDSPL, TBC1D2B, PTPN21, IFI16, EPC2, CARD16, QPRT, MAP3K8, SSH2, DBT, RBPMS, NBPF3, AZIN2, NFKB1, PXMP2, TNFRSF19, SETD5, ADH1B, C14orf132, CXCL10, STAT4, WDR48, PCMTD1, RHOBTB1,
CUX1, STARD4, TMEM119, ZNF555, MAP2K5, SH3YL1, SNAI2, RSPO2, SPATA20, ZNRF1, ZKSCAN1, PCNX2, TLCD2, ZEB1, RBL2, TLE4, RELB, SLC40A1, SAMD5, CCL2, CCDC186, DDX60, VWA5A, ZRSR2, LUM,
ZMYM2, KSR1, RNF150, NUPR1, RABL2A, SLC35D2, TRANK1, SCYL3, AQP3, KIZ, FOXF2, NNMT, ZNF362, RNF112, AHCYL2, TSPAN6, NR1H3, IRS2, RARRES2, DNALI1, TRIM2, SNCA, FOXQ1, RTL5, TSHZ1,
PARP14, SLC8B1, KIT, LYST, EHBP1, CLEC3B, SMOX, ZBTB44, FAM20A, ANAPC16, ZNF664, C3, IFI35, ABCA8, SPRY1, ZHX2, JAM2, TBCK, PAPPA, ALPK2, KLF15, SPATA13, FBLN1, PGPEP1, WWTR1,
CCDC69, SLC44A1, SGK3, BSCL2, GAL3ST4, FBXO32, CTDSP2, GUCY1B1, DHX34, EDA2R, KANK2, CCDC102A, LEF1, DDO, MRNIP, MOXD1, IFT52, TMEM98, SIAE, DSEL, RORA, RPS6KA2, TOX, MID1IP1, MARCHF9,
SCUBE1, EAPP, DZIP1, PTGER4, DOCK4, SEPSECS, VMAC, PTPRM, EEF1A1, ZFP36L1, RPL12, PLA2R1, NOVA1, SLC1A3, FOXE1, LONRF1, PLSCR4, TSNARE1, KAT6B, BNC2, OPN3, FAIM2, BCHE, DDB2, PNPLA4,
ZMAT3, RGL2, IL1R1, SLC13A3, LRRC27, JAG1, SOX4, SEMA5A, PLEKHM3, PABPC1, PGGHG, CREBL2, TSHZ3, LDLR, BIN1, GSDME, MRTFB, PTEN, DOCK6, CCDC149, BKGD, EHD3, WNT5A, ZNF853, PELI2,
ZCCHC14, RALGPS1, RBM5, MAP1LC3B, DLL1, TNXB, LAMB1, ABHD4, MGARP, DES, CDON, GLI3, LHFPL6, SLC25A36, CSDC2, PPP1R3B, TNFAIP2, DENND2A, ING4, NTN5, TSPAN5, PDGFRB, ADAMTS15, FYCO1, ZFP36L2,
RHOQ, LSAMP, LONP1, RGS11, LRRC75B, JAZF1, ZBED3, VCAM1, COL5A2, CFB, KMT2E, SLC38A6, DPP4, RPL4, TRIM22, GNS, NDRG4, C11orf87, XPOT, COL3A1, FRY, SMIM19, F2R, NRBP2, UST,
CDH13, SLC35H1, SESN1, BICC1, INSR, ACOX2, PHF21A, USP40, ARHGAP32, OSBPL1A, PLPP3, ADA2, SPESP1, MUSK, ARMCX1, C1RL, TBC1D19, EDNRA, AOC3, CHRNB3, TMEM176A, ARHGEF3, PKNOX2, TMOD1, HMGCR,
PSMB9, JCAD, FTH1, MARCHF8, TKT, PCCA, PXK, NTN1, TBC1D20, SEC14L5, ZCCHC24, SGK1, INKA2, BDH2, BOC, ISCU, XPR1, SHFL, ZFAND5, ABCA6, NBPF11, GPR153, FAM110B, ULK2, BCLAF3,
ADD3, H2BC21, KIAA0930, BTG2, HEXA, LIF, PLSCR1, TCTN1, ASPA, RUNX1T1, ALDH1L2, MTARC1, TBKBP1, SLC51B, PCDHGC3, RNF130, KHNYN, SORL1, HERPUD1, SCPEP1, TXLNB, ABI3BP, TOP1MT, CYBRD1, MTCL1,
PNPLA3, NCOA7, SLC29A3, PBX2, GLDN, KIDINS220, TTC8, MGP, MTMR3, SERGEF, DIS3L, GABARAP, ALS2CL, BICRAL, APCDD1, ST6GAL1, GOLGB1, RPL3, SIPA1L2, SCAMP5, ALDH2, ADAMTS10, HECA, PRNP, EIF3L,
PHYH, ABCA9, MAMLD1, RBM43, SSBP2, TRIB1, SOBP, FTL, FZD1, PIANP, EPHX1, DENND11, XPC, C1R, HBP1, CCDC92, CLDN11, ITGB8, IL17RD, IRAG1, PTN, CDKN2B, PLEKHA4, MARF1, FABP3,
CPM, CTTNBP2, KREMEN1, RNMT, UAP1L1, CYRIA, MBTD1, PRKCSH, ZNF154, SLC7A7, DACT1, MIMS2, MEGF9, CCNG1, NCAM2, BHMT2, HECW1, PLB1, CPZ, TTLL3, GSN, IGDCC4, GPR68, CCNG2, ZNF436,
PAX6, CLCN6, PRX, ANKRD10, PKIG, LDB2, LYPLAL1, PNRC1, ARHGAP6, DMGDH, DPT, KIAA1614, SLC23A1, ASS1, FBXL20, PLAG1, CD81, RPS11, NEDD4L, JUP, PRUNE2, CCDC146, GPR137B, SOCS1, LRRK2,
PARD3B, FYRD1, DTNA, PLAAT5, ARMC9, SMPDL3A, TNFAIP8, NATD1, STON1, TNFRSF14, C1orf115, CCNY, PCBP3, MAT2B, MAML2, ZNF160, KCTD18, RPL13A, PIGZ, MOV10L1, PLXNA4, OLFML1, SLC12A6, HIBADH, EIF4B,
GLT8D2, ATG2B, MMP14, WASHC2A, LDAF1, DNM3, PRICKLE1, ACSF2, WDR19, PCDHB16, GPC6, EGR3, WHRN, SLC25A27, DENND2B, VAT1L, ROM1, TBC1D5, BTN3A1, ADCY1, OSR2, CTSF, COL4A5, IFT140, TTC3,
HNMT, SMARCC2, GPR162, PCDHGA3, EVC2, PRKG1, SSPN, DEMA1, LAPTM4A, HPS1, IRF2, RRM2B, ARL4C, CORO2B, TMEM35A, ANGPTL2, FGF9, BMP4, NLRP4, HSD17B7, PTCH1, BBC3, SEPTIN6, ZNF224, ZNF493,
ZNF517, RAPGEF3, CARMIL1, FGD4, RNF103, NKD2, PPARA, AK5, PPM1M, SVEP1, HGSNAT, ISOC1, IFIH1, SC5D, MOB3C, APOL6, ZNF577, BCL6, FAM229A, KDM6B, GYPC, EFCC1, OLFML3, ZSCAN26, RPL37,
KDSR, ALAD, MID2, CACFD1, TNS2, RABGAP1, MTA3, CC2D2A, SRPX, DDX17, RPS4X, DCAF5, MTSS1, GPX4, RGN, MAP3K1, MYLK, CCN4, AKR1C1, NPEPL1, ZNF397, PHC1, DDR1, KLHL24, FOXL1,
ACVRL1, TBX4, POLR3GL, FLCN, ACKR3, ASAH1, SIK3, DNAH1, PRXL2A, TEK, BRINP3, FOXN3, VASH2, LPCAT3, GXYLT2, PDGFC, MYO1D, ALDH1A3, ADGRD1, ZMYM5, LMCD1, ZFP14, SOD2, CSPP1, VGLL3,
IDH1, SNX33, APOL3, MNT, FAM110A, NUTM2D, LRRN3, HAAO, ROBO2, REEP5, FDFT1, GSTM4, ZNF846, PLTP, NXPH3, ERG28, ENOX1, HSF4, SREBF2, ST8SIA1, GABBR1, TGFBR3, MIA3, C1QTNF6, MCC,
ABCA1, NEK9, ELF2, SLC25A26, L3MBTL3, PTK7, CTSO, PCDHGB2, LPAR1, RASSF2, TTLL11, RASSF4, C4A, CLK4, ANKRD33B, AHRR, AXIN2, FBXO25, IFT80, COL14A1, PTGDS, ELOVL2, GID4, SLC2A10, PHF10,
MAML3, KDM5B, MXRA5, TMEM8B, NR2F2, TNIP1, SAP30L, DEPTOR, OFD1, RGCC, CACNG7, DHFR2, BCL2L11, REV3L, ARID5B, SERPINF1, FCGRT, PIWIL4, MED28, TACC2, PKDCC, PDCD4, S100A6, STAT3, STC2,
PLXNC1, PCYOX1, SFMBT2, GABARAPL1, SYNE3, PLAAT4, PSME1, QTMAN, COL18A1, ADAM33, NADSYN1, EML1, ARHGDIB, CREB5, ZNF277, ADH1A, AP3S2, PCDHGB7, ARAP1, MERTK, MTHFR, NAALADL2, PBX1, NPTX1, GDF10,
CBLN3, SIK2, CD9, MINDY1, HLA-E, FAM8A1, RIPOR3, ENTPD1, SNX1, CGGBP1, RIPOR2, H6PD, CCDC159, ROBO1, SGCD, EEPD1, PCMTD2, SEMA6D, FYN, ACBD6, MAN1C1, ADAMTS14, RHOU, MATN2, PLEKHH2,
PEDS1, RRAGB, JMY, AASS, MASP1, TPST1, PARP9, PGAP1, MBD5, SH3BGRL, BMPER, TCP11L2, A2M, ABAT, CRTC3, CCN3, CACNA1C, RESF1, GASK1B, SHC3, GNL1, SLC5A3, CREBRF, CLDN1, KLF3,
FGFR4, ANK2, CHRDL1, DAAM1, ZNF532, SWT1, SOAT2, SUN1, CASP1, TGFB2, DNM1, SMAD1, LMBRD1, CLIP4, LITAF, GLUL, N4BP2, DDIT3, HEXB, PAQR8, FAM117B, NR2F1, RASSF3, DTX3L, SHANK1,
INPP5B, ZNF334, EIF4E3, SELENOP, YPEL5, DOCK11, PLAT, TLR3, SBF2, GSTM2, RNF157, FAM149A, PTX3, GNB5, CLCA2, THRB, SCN7A, XG, CCDC170, RB1CC1, MDGA1, PTCHD4, EGR2, MEF2D, MKRN1,
TAMALIN, PIK3IP1, NUDT16, NIPAL2, RNASE4, IP6K2, GSTA4, VAMP4, CCNI, TBC1D17, DYNC2LI1, GNG2, GSTT1, PTPRU, HMGCS1, LEPROT, ABCA5, TOR1AIP1, SGCE, KCND1, BCAS3, ADM, DYM, EVC, PDLIM3,
DTWD1, MYO1B, TRIM13, PCSK5, PFKFB2, CYP1B1, TK2, CDHR3, SYNGR1, THNSL2, ITPKB, MAPT, LRRC32, CD109, KLHL38, ANGEL1, ALDH3A2, TBXAS1, GNPDA1, TMEM35B, TIA1, BMERB1, CCNB1IP1, BTBD8, RPL15,
TSPAN9, GTF2IRD2B, NMI, RCBTB2, APPBP2, FGF18, WBP2, GRK5, FMO4, IRF2BPL, RBFOX2, PDK2, WBP1, AMPH, UBXN1, ZFC3H1, ADGRG6, PNKD, SATB1, FAM43A, MAP3K12, AFF3, LMOD1, RAB7B, ALDH3B1,
ZYG11B, SLC43A1, SFTPA2, SCN2B, NFE2L2, ZFYVE21, TSLP, GRIA1, ERAP1, NEK6, ASAP3, HTRA1, TMTC4, PAMR1, CD302, GBP2, RNF38, LGALSL, LRRN4CL, TSC22D1, ZNF862, NRCAM, LRIG1, ANXA4, DHCR24,
C6orf120, PPIC, APPL2, CGNL1, AMPD3, ZNF608, ANKDD1A, ATXN3, HHAT, PINK1, MSMO1, WWOX, N4BP2L1, CCN5, RFTN2, BOD1, SLC35E2B, TWSG1, TMEM59, GJA3, DRAM1, CASS4, ARRB1, ZNF516, FBXO44,
COL15A1, LOXL4, LMBR1, DUSP22, TBC1D3D, SVIL, PTPRA, BFSP1, MAPRE2, TTC28, SLC7A2, ZNF395, OLFML2A, NOP53, LCNL1, ZNF25, SLIT2, HIP1R, D2HGDH, SEMA3D, TPT1, CYP26B1, INSIG1, LRRN1, GATAD1,
MYCBP2, ST3GAL1, ACOT13, UBR2, CHORDC1, SLC7A8, SPG11, CADM1, CYP4V2, SLC38A1, UBA7, KCND2, TRIM4, LACC1, TRAF3IP2, CPQ, NYNRIN, ZKSCAN8, DTX4, IQGAP2, QSOX1, CH25H, ENDOV, PCDHGA7, CCDC3,
UBE2H, H3C7, DHRS12, RHOBTB3, KLHL5, FAM13C, MEIS3, EIF3F, TGFBR1, RAB5B, ADARB1, S100A10, GDF15, SIRT3, MVD, ANKRA2, CTSB, PLBD2, PRPH2, ITIH5, IFT27, LGALS3, TTC39C, CYS1, SERPING1,
CD4, RAB3IL1, STK4, DUSP16, HS1BP3, CLIP3, HCFC1R1, DCAF8, SQSTM1, CYP27A1, STOX2, DHCR7, CIBAR1, PIR, BMF, NFATC1, S1PR3, TP53, CERS4, ATOSA, TP53I11, PLPP1, CBFA2T2, C6orf89, H2AC6,
MTURN, LTBP4, TENM4, COL6A2, ITM2B, MSX2, ATP9A, EFR3A, EPB41L2, MAP3K7CL, SLITRK6, PLPP6, PDZRN3, DGLUCY, WARS1, BBS2, VWCE, TMEM176B, SYTL2, NINL, C1S, LHFPL2, FGF10, TP53BP1, NQO1,
TP53INP1, NTN4, ESPNL, YIPF4, VAT1, HPSE2, SLC2A12, SCG5, KLHDC2, KCNJ2, PLN, RFX7, BBX, ZNF667, KCTD12, HSPB8, JARID2, VGLL4, BORCS5, ZEB2, VPS26C, APOL1, TM7SF2, MFF, EIF4A2,
CCDC80, LNX1, NPEPPS, MTUS1, GRIN2A, NCOA1, KANSL1L, PBXIP1, ERMP1, SLC66A3, ABTB1, ERO1B, TNFRSF11B, MXD4, ARHGAP12, LRIG3, MEF2A, LRRC37A3, ARHGEF25, PIGU, OPTN, ATF4, EPB41, ABCC4, BRD10,
ARHGAP20, DEPP1, NPC2, PERP, VSIR, PRRT2, EFEMP1, WIPI1, FXYD1, IDI1, MANSC1, ZNF624, SLC25A23, IL16, PGBD5, TNFSF15, JUND, MFSD6, MBTPS1, IL31RA, CD82, RASL12, CTSK, MANBA, ZNF585B,
ZSCAN30, SLC44A3, MXI1, TARS3, TSPOAP1, ERMAP, IL6R, PRG2, FMOD, NTPCR, DDR2, TFDP2, ANG, STAT2, FAXDC2, FRMD4A, PDZD2, ARHGAP9, IGF1R, TRIM5, SLFN5, PCDH18, CYGB, APOE, SHOX2,
ZNF83, TCF7L2, ZNF333, ARHGAP28, SESN3, SPPL3, ZNF358, ST6GALNAC6, STOM, B4GAT1, COLEC12, PRELP, ECHDC2, TXNIP, KCNT2, DSE, MAMDC2, MLLT6, SLC9A9, KIAA0513, ACSS3, SMARCD2, CDKN1C, PHGDH, MEIS1,
FADS2, POLI, SYNPO2, IFITM3, TCAF1, ZNF106, EYA4, GAS1, R3HDM2, TCF21, CHD6, ZFTA, SH3PXD2B, MMAB, CASP12, ECM2, ERAP2, SRGAP2, FCHSD2, TSPYL2, COA5, APOBEC3C, ARL15, DNAJC18, SOS1,
DNASE2, IGBP1, BMP5, SELENBP1, ARHGEF9, GSTM3, C3orf18, APP, AKAP8L, NCKAP5, SH3D19, PPP2R5A, CNOT12, ARSD, ACSL3, GSTM5, KLHL36, NHSL2, TRAF1, SLC7A14, VPS39, HTR1B, BTN3A3
